# lanatoside C-3771

Organism: Homo sapiens
Source: Harmonizome dataset CMAP Signatures of Differentially Expressed Genes for Small Molecules
Set type: small molecule perturbation
Association: gene-small molecule associations by differential expression of gene following small molecule perturbation
Measurement: gene expression by microarray

Increased expression (100):
- FOSB (FosB proto-oncogene, AP-1 transcription factor subunit)
- PSPC1 (paraspeckle component 1)
- SNAI1 (snail family transcriptional repressor 1)
- PMAIP1 (phorbol-12-myristate-13-acetate-induced protein 1)
- TPP1 (tripeptidyl peptidase 1)
- SAT1 (spermidine/spermine N1-acetyltransferase 1)
- CDKN1A (cyclin dependent kinase inhibitor 1A)
- DDIT3 (DNA damage inducible transcript 3)
- CCN2 (cellular communication network factor 2)
- TUFT1 (tuftelin 1)
- RND1 (Rho family GTPase 1)
- EGR1 (early growth response 1)
- NXF1 (nuclear RNA export factor 1)
- CLK1 (CDC like kinase 1)
- STK17B (serine/threonine kinase 17b)
- EFNB2 (ephrin B2)
- FLCN (folliculin)
- H2AC25 (H2A clustered histone 25)
- RASSF1 (Ras association domain family member 1)
- ATF3 (activating transcription factor 3)
- SRSF5 (serine and arginine rich splicing factor 5)
- BMP2 (bone morphogenetic protein 2)
- GPR20 (G protein-coupled receptor 20)
- BAMBI (BMP and activin membrane bound inhibitor)
- TOB2 (transducer of ERBB2, 2)
- BCL6 (BCL6 transcription repressor)
- H2AC8 (H2A clustered histone 8)
- JUNB (JunB proto-oncogene, AP-1 transcription factor subunit)
- PPP1R15A (protein phosphatase 1 regulatory subunit 15A)
- SGK1 (serum/glucocorticoid regulated kinase 1)
- RPS28 (ribosomal protein S28)
- ARL14 (ARF like GTPase 14)
- GEM (GTP binding protein overexpressed in skeletal muscle)
- TEX14 (testis expressed 14, intercellular bridge forming factor)
- H1-6 (H1.6 linker histone, cluster member)
- CYP1B1 (cytochrome P450 family 1 subfamily B member 1)
- ARC (activity regulated cytoskeleton associated protein)
- HNRNPD (heterogeneous nuclear ribonucleoprotein D)
- CLDN1 (claudin 1)
- TENT5C (terminal nucleotidyltransferase 5C)
- FAM53C (family with sequence similarity 53 member C)
- TRA2A (transformer 2 alpha homolog)
- SLC19A2 (solute carrier family 19 member 2)
- JUND (JunD proto-oncogene, AP-1 transcription factor subunit)
- CDKN2AIP (CDKN2A interacting protein)
- ALOX12P2 (arachidonate 12-lipoxygenase pseudogene 2)
- PELI1 (pellino E3 ubiquitin protein ligase 1)
- ELF3 (E74 like ETS transcription factor 3)
- RSRC2 (arginine and serine rich coiled-coil 2)
- IL11 (interleukin 11)
- CLCF1 (cardiotrophin like cytokine factor 1)
- ZNF335 (zinc finger protein 335)
- CREB5 (cAMP responsive element binding protein 5)
- RGS16 (regulator of G protein signaling 16)
- TXNIP (thioredoxin interacting protein)
- TNFSF9 (TNF superfamily member 9)
- PTGS2 (prostaglandin-endoperoxide synthase 2)
- JUN (Jun proto-oncogene, AP-1 transcription factor subunit)
- BAIAP2 (BAR/IMD domain containing adaptor protein 2)
- RSRP1 (arginine and serine rich protein 1)
- OR2B6 (olfactory receptor family 2 subfamily B member 6)
- ANGPTL4 (angiopoietin like 4)
- GRB7 (growth factor receptor bound protein 7)
- EGR3 (early growth response 3)
- KDM5B (lysine demethylase 5B)
- EDN1 (endothelin 1)
- HBEGF (heparin binding EGF like growth factor)
- DUSP1 (dual specificity phosphatase 1)
- CDKN1C (cyclin dependent kinase inhibitor 1C)
- ID2 (inhibitor of DNA binding 2)
- IL33R (interleukin 33 receptor)
- ZFP36 (ZFP36 zinc finger CCCH-type)
- FOS (Fos proto-oncogene, AP-1 transcription factor subunit)
- ABL2 (ABL proto-oncogene 2, non-receptor tyrosine kinase)
- MAFF (MAF bZIP transcription factor F)
- IP6K2 (inositol hexakisphosphate kinase 2)
- NEDD9 (neural precursor cell expressed, developmentally down-regulated 9)
- FOSL2 (FOS like 2, AP-1 transcription factor subunit)
- GADD45B (growth arrest and DNA damage inducible beta)
- H4C8 (H4 clustered histone 8)
- CRISPLD2 (cysteine rich secretory protein LCCL domain containing 2)
- DLX2 (distal-less homeobox 2)
- RHOB (ras homolog family member B)
- SFPQ (splicing factor proline and glutamine rich)
- CYP1A1 (cytochrome P450 family 1 subfamily A member 1)
- CCNL1 (cyclin L1)
- SLC30A1 (solute carrier family 30 member 1)
- H2BC21 (H2B clustered histone 21)
- ID4 (inhibitor of DNA binding 4)
- NMT2 (N-myristoyltransferase 2)
- KLF4 (KLF transcription factor 4)
- IL6 (interleukin 6)
- PPP4R3A (protein phosphatase 4 regulatory subunit 3A)
- MAFB (MAF bZIP transcription factor B)
- MYLIP (myosin regulatory light chain interacting protein)
- H2BC8 (H2B clustered histone 8)
- BTG2 (BTG anti-proliferation factor 2)
- ADM (adrenomedullin)
- NFKBIA (NFKB inhibitor alpha)
- NR4A2 (nuclear receptor subfamily 4 group A member 2)

Decreased expression (99):
LHX6, RGS20, TRIM32, ZNF365, RHPN1-AS1, MMP9, ZFP69B, FANCF, HOXA1, CYP2R1, IFIT1, TBCCD1, ZNF205, CDH7, MXD3, GLS2, ASAP1-IT1, TBC1D8B, LMO2, GEMIN4, TYW2, IFIT2, PALB2, SLC25A28, IRAK4,
JRKL, PRR15L, ZNF862, MED7, CBR3, SCO2, DNAAF2, FADD, DCAF4, SPTLC3, CCDC51, C2orf68, RFC4, IFIT5, KRCC1, ZNF232, RNF25, SAYSD1, HPS6, GOLGA5, RHOBTB2, ZNF248, STAG3L4, DET1, CFAP44,
RDH14, POGK, LSM14B, RIOX1, CPED1, HMGA2, PARD6A, PRR3, TRMT1L, SAMD9, IFIT3, MANEA, PPP1R3D, PLD2, JHY, LMNB1, ANKRA2, CBX8, JCAD, GSPT2, ZNF74, CLP1, ZNF239, FUT4, ZBED8,
SPRY1, STK16, CABYR, IMPACT, DUSP11, GRAMD1C, C8ORF60, CDC7, HOXC4, RUNX1-IT1, TEDC2, THAP4, ZNF696, SEPHS2, RPL23AP32, RPUSD2, CUTC, NDP, ASB13, GEMIN6, CYREN, RHOBTB1, TFB1M, MRPL58
